Organism: Homo sapiens
Source: Harmonizome dataset Tahoe Therapeutics Tahoe 100M Perturbation Atlas
Set type: drug perturbation
Association: gene-drug perturbation associations by differential expression of gene following drug perturbation
Measurement: gene expression by RNA-seq

Increased expression (100):
- GAPDH (glyceraldehyde-3-phosphate dehydrogenase)
- SLTM (SAFB like transcription modulator)
- FTH1 (ferritin heavy chain 1)
- HSP90B1 (heat shock protein 90 beta family member 1)
- NDRG1 (N-myc downstream regulated 1)
- GRAMD1B (GRAM domain containing 1B)
- ELL2 (elongation factor for RNA polymerase II 2)
- FAM13A (family with sequence similarity 13 member A)
- NAMPT (nicotinamide phosphoribosyltransferase)
- ERO1A (endoplasmic reticulum oxidoreductase 1 alpha)
- ENO1 (enolase 1)
- MT2A (metallothionein 2A)
- PABPC1 (poly(A) binding protein cytoplasmic 1)
- CES1 (carboxylesterase 1)
- STC1 (stanniocalcin 1)
- RUNX1 (RUNX family transcription factor 1)
- CXCL8 (C-X-C motif chemokine ligand 8)
- TBC1D22A (TBC1 domain family member 22A)
- ERRFI1 (ERBB receptor feedback inhibitor 1)
- SEC61G (SEC61 translocon subunit gamma)
- HSPA8 (heat shock protein family A (Hsp70) member 8)
- SPAG9 (sperm associated antigen 9)
- ARRDC3 (arrestin domain containing 3)
- LOC112694756 (uncharaterized LOC112694756)
- RBPJ (recombination signal binding protein for immunoglobulin kappa J region)
- RPS3 (ribosomal protein S3)
- ITGA2 (integrin subunit alpha 2)
- KCNMA1 (potassium calcium-activated channel subfamily M alpha 1)
- AHNAK (AHNAK nucleoprotein)
- SMAD3 (SMAD family member 3)
- HIVEP2 (HIVEP zinc finger 2)
- AGO2 (argonaute RISC catalytic component 2)
- EIF4G2 (eukaryotic translation initiation factor 4 gamma 2)
- TOP1 (DNA topoisomerase I)
- BCAR3 (BCAR3 adaptor protein, NSP family member)
- FHIP1A (FHF complex subunit HOOK interacting protein 1A)
- RPS8 (ribosomal protein S8)
- ANXA2 (annexin A2)
- ANKRD11 (ankyrin repeat domain 11)
- CANX (calnexin)
- P4HA1 (prolyl 4-hydroxylase subunit alpha 1)
- PPP6R3 (protein phosphatase 6 regulatory subunit 3)
- MCL1 (MCL1 apoptosis regulator, BCL2 family member)
- KMT2E (lysine methyltransferase 2E (inactive))
- HSP90AA1 (heat shock protein 90 alpha family class A member 1)
- PRRC2C (proline rich coiled-coil 2C)
- SAMD4A (sterile alpha motif domain containing 4A)
- PITPNC1 (phosphatidylinositol transfer protein cytoplasmic 1)
- DTNA (dystrobrevin alpha)
- DSCAM (DS cell adhesion molecule)
- SEMA3C (semaphorin 3C)
- ITGB1 (integrin subunit beta 1)
- TMEM45B (transmembrane protein 45B)
- LAMB3 (laminin subunit beta 3)
- PM20D1 (peptidase M20 domain containing 1)
- DOCK5 (dedicator of cytokinesis 5)
- MYH9 (myosin heavy chain 9)
- JMJD1C (jumonji domain containing 1C)
- P4HB (prolyl 4-hydroxylase subunit beta)
- EEF2 (eukaryotic translation elongation factor 2)
- MYOF (myoferlin)
- HELZ (helicase with zinc finger)
- NR3C1 (nuclear receptor subfamily 3 group C member 1)
- UBA6 (ubiquitin like modifier activating enzyme 6)
- AREG (amphiregulin)
- NAP1L1 (nucleosome assembly protein 1 like 1)
- IMMP2L (inner mitochondrial membrane peptidase subunit 2)
- HOOK2 (hook microtubule tethering protein 2)
- GBE1 (1,4-alpha-glucan branching enzyme 1)
- PHLDA1 (pleckstrin homology like domain family A member 1)
- NPTN (neuroplastin)
- TNFAIP8 (TNF alpha induced protein 8)
- IGFBP3 (insulin like growth factor binding protein 3)
- UBC (ubiquitin C)
- SEMA4B (semaphorin 4B)
- SRRM2 (serine/arginine repetitive matrix 2)
- UVRAG (UV radiation resistance associated)
- PYGL (glycogen phosphorylase L)
- SLC6A6 (solute carrier family 6 member 6)
- HNRNPA2B1 (heterogeneous nuclear ribonucleoprotein A2/B1)
- EIF4A2 (eukaryotic translation initiation factor 4A2)
- NPAS2 (neuronal PAS domain protein 2)
- SHANK2 (SH3 and multiple ankyrin repeat domains 2)
- CEMIP (cell migration inducing hyaluronidase 1)
- BNIP3L (BCL2 interacting protein 3 like)
- OGA (O-GlcNAcase)
- PGK1 (phosphoglycerate kinase 1)
- PLEC (plectin)
- HILPDA (hypoxia inducible lipid droplet associated)
- TPT1 (tumor protein, translationally-controlled 1)
- RPL37A (ribosomal protein L37a)
- ATP2B1 (ATPase plasma membrane Ca2+ transporting 1)
- GRB10 (growth factor receptor bound protein 10)
- UBE2D3 (ubiquitin conjugating enzyme E2 D3)
- ANKRD37 (ankyrin repeat domain 37)
- ATP13A3 (ATPase 13A3)
- CSNK1E (casein kinase 1 epsilon)
- PDE4D (phosphodiesterase 4D)
- TPD52 (tumor protein D52)
- VOPP1 (VOPP1 WW domain binding protein)

Decreased expression (100):
- TMSB10 (thymosin beta 10)
- CAV1 (caveolin 1)
- PTPRM (protein tyrosine phosphatase receptor type M)
- CEACAM5 (CEA cell adhesion molecule 5)
- IGFBP5 (insulin like growth factor binding protein 5)
- EGR1 (early growth response 1)
- CD55 (CD55 molecule (Cromer blood group))
- ZBTB20 (zinc finger and BTB domain containing 20)
- ACTG1 (actin gamma 1)
- CST3 (cystatin C)
- LMO7 (LIM domain 7)
- KRT7 (keratin 7)
- LDHA (lactate dehydrogenase A)
- PATJ (PATJ crumbs cell polarity complex component)
- HMGA1 (high mobility group AT-hook 1)
- MCU (mitochondrial calcium uniporter)
- TMTC2 (transmembrane O-mannosyltransferase targeting cadherins 2)
- PERP (p53 apoptosis effector related to PMP22)
- CAV2 (caveolin 2)
- PHLDB2 (pleckstrin homology like domain family B member 2)
- VCL (vinculin)
- TPM4 (tropomyosin 4)
- AGAP1 (ArfGAP with GTPase domain, ankyrin repeat and PH domain 1)
- TNS3 (tensin 3)
- KRT19 (keratin 19)
- MAML2 (mastermind like transcriptional coactivator 2)
- CCND1 (cyclin D1)
- POTEF (POTE ankyrin domain family member F)
- DKK1 (dickkopf Wnt signaling pathway inhibitor 1)
- PCED1B (PC-esterase domain containing 1B)
- PRKCA (protein kinase C alpha)
- GM2A (ganglioside GM2 activator)
- TMOD3 (tropomodulin 3)
- CSGALNACT1 (chondroitin sulfate N-acetylgalactosaminyltransferase 1)
- RCOR1 (REST corepressor 1)
- SLC38A1 (solute carrier family 38 member 1)
- ADGRF1 (adhesion G protein-coupled receptor F1)
- RIN2 (Ras and Rab interactor 2)
- MGAT4C (MGAT4 family member C)
- EHBP1 (EH domain binding protein 1)
- RAB27B (RAB27B, member RAS oncogene family)
- OSMR (oncostatin M receptor)
- SPIRE1 (spire type actin nucleation factor 1)
- PKM (pyruvate kinase M1/2)
- PRH1 (proline rich protein HaeIII subfamily 1)
- FAM114A1 (family with sequence similarity 114 member A1)
- EPS8 (EGFR pathway substrate 8, signaling adaptor)
- DOCK9 (dedicator of cytokinesis 9)
- ZMYND8 (zinc finger MYND-type containing 8)
- ACSL3 (acyl-CoA synthetase long chain family member 3)
- S100A10 (S100 calcium binding protein A10)
- PSD3 (pleckstrin and Sec7 domain containing 3)
- TAOK3 (TAO kinase 3)
- CHML (CHM like Rab escort protein)
- AGR2 (anterior gradient 2, protein disulphide isomerase family member)
- EFNA5 (ephrin A5)
- FARP1 (FERM, ARH/RhoGEF and pleckstrin domain protein 1)
- S100A11 (S100 calcium binding protein A11)
- BRIP1 (BRCA1 interacting DNA helicase 1)
- DSPP (dentin sialophosphoprotein)
- LANCL1 (LanC like glutathione S-transferase 1)
- CLMN (calmin)
- CEACAM6 (CEA cell adhesion molecule 6)
- CATSPERB (catsper channel auxiliary subunit beta)
- NEBL (nebulette)
- DENND5B (DENN domain containing 5B)
- SYNE2 (spectrin repeat containing nuclear envelope protein 2)
- ARHGAP32 (Rho GTPase activating protein 32)
- EBF1 (EBF transcription factor 1)
- MDFIC (MyoD family inhibitor domain containing)
- SUPT3H (SPT3 homolog, SAGA and STAGA complex component)
- INPP4B (inositol polyphosphate-4-phosphatase type II B)
- KRT18 (keratin 18)
- DNER (delta/notch like EGF repeat containing)
- DENND1B (DENN domain containing 1B)
- GNAS (GNAS complex locus)
- RIOK3 (RIO kinase 3)
- AKR1C2 (aldo-keto reductase family 1 member C2)
- SMIM14 (small integral membrane protein 14)
- SH3D19 (SH3 domain containing 19)
- NALCN (sodium leak channel, non-selective)
- GOLGA3 (golgin A3)
- AKAP12 (A-kinase anchoring protein 12)
- ITGA6 (integrin subunit alpha 6)
- BMP7 (bone morphogenetic protein 7)
- SCD (stearoyl-CoA desaturase)
- PDLIM5 (PDZ and LIM domain 5)
- SDC1 (syndecan 1)
- ZSWIM6 (zinc finger SWIM-type containing 6)
- AKR1C1 (aldo-keto reductase family 1 member C1)
- NFKBIZ (NFKB inhibitor zeta)
- KRT8 (keratin 8)
- SRPRA (SRP receptor subunit alpha)
- CALM1 (calmodulin 1)
- PARP14 (poly(ADP-ribose) polymerase family member 14)
- PTPRK (protein tyrosine phosphatase receptor type K)
- TMBIM1 (transmembrane BAX inhibitor motif containing 1)
- JUP (junction plakoglobin)
- MBNL2 (muscleblind like splicing regulator 2)
- SAR1A (secretion associated Ras related GTPase 1A)

Set: Lonafarnib_NCI-H1573
Lonafarnib perturbation in NCI-H1573 cell line (Tahoe Therapeutics)
